CPC009 A549 6H-BRD-K97534490-10.0
Homo sapiens, Enrichr library LINCS L1000 Chem Pert

Set type: genes differentially expressed after treatment with a drug or compound
Resource: https://clue.io/

Up-regulated or higher (78):
- JPT2 (Jupiter microtubule associated homolog 2)
- CTNNA1 (catenin alpha 1)
- HOMER2 (homer scaffold protein 2)
- AP3S2 (adaptor related protein complex 3 subunit sigma 2)
- SLC25A4 (solute carrier family 25 member 4)
- IMPDH1 (inosine monophosphate dehydrogenase 1)
- CCDC40 (coiled-coil domain 40 molecular ruler complex subunit)
- BHLHE40 (basic helix-loop-helix family member e40)
- DCP1A (decapping mRNA 1A)
- ADH5 (alcohol dehydrogenase 5 (class III), chi polypeptide)
- CAPN9 (calpain 9)
- BTBD3 (BTB domain containing 3)
- FZR1 (fizzy and cell division cycle 20 related 1)
- KAT8 (lysine acetyltransferase 8)
- NPEPL1 (aminopeptidase like 1)
- COLGALT2 (collagen beta(1-O)galactosyltransferase 2)
- BIRC2 (baculoviral IAP repeat containing 2)
- CACNA1A (calcium voltage-gated channel subunit alpha1 A)
- AURKA (aurora kinase A)
- COCH (cochlin)
- ATP11B (ATPase phospholipid transporting 11B (putative))
- LHFPL6 (LHFPL tetraspan subfamily member 6)
- NOS3 (nitric oxide synthase 3)
- ADSL (adenylosuccinate lyase)
- COPZ2 (coat protein complex I subunit zeta 2)
- NEU2 (neuraminidase 2)
- ACOX3 (acyl-CoA oxidase 3, pristanoyl)
- ANKRD26 (ankyrin repeat domain 26)
- CARMIL1 (capping protein regulator and myosin 1 linker 1)
- ALG8 (ALG8 alpha-1,3-glucosyltransferase)
- DCPS (decapping enzyme, scavenger)
- CAPRIN1 (cell cycle associated protein 1)
- CXCR5 (C-X-C motif chemokine receptor 5)
- RREB1 (ras responsive element binding protein 1)
- IL22RA1 (interleukin 22 receptor subunit alpha 1)
- AQP1 (aquaporin 1 (Colton blood group))
- ELOVL6 (ELOVL fatty acid elongase 6)
- CPD (carboxypeptidase D)
- ACTG1 (actin gamma 1)
- ALG12 (ALG12 alpha-1,6-mannosyltransferase)
- ATP2C1 (ATPase secretory pathway Ca2+ transporting 1)
- PPIL2 (peptidylprolyl isomerase like 2)
- DLEC1 (DLEC1 cilia and flagella associated protein)
- SYNRG (synergin gamma)
- COPS8 (COP9 signalosome subunit 8)
- AP1S1 (adaptor related protein complex 1 subunit sigma 1)
- HTR3A (5-hydroxytryptamine receptor 3A)
- APOF (apolipoprotein F)
- RPA1 (replication protein A1)
- PPP1R14B (protein phosphatase 1 regulatory inhibitor subunit 14B)
- FSD1 (fibronectin type III and SPRY domain containing 1)
- CEP76 (centrosomal protein 76)
- CREB1 (cAMP responsive element binding protein 1)
- CAPZB (capping actin protein of muscle Z-line subunit beta)
- ATP2B1 (ATPase plasma membrane Ca2+ transporting 1)
- FBXO9 (F-box protein 9)
- REEP4 (receptor accessory protein 4)
- RFC5 (replication factor C subunit 5)
- ABCA4 (ATP binding cassette subfamily A member 4)
- ITGA7 (integrin subunit alpha 7)
- ALOX5AP (arachidonate 5-lipoxygenase activating protein)
- P2RY2 (purinergic receptor P2Y2)
- ATXN10 (ataxin 10)
- CCDC81 (coiled-coil domain containing 81)
- ASAP3 (ArfGAP with SH3 domain, ankyrin repeat and PH domain 3)
- RAB15 (RAB15, member RAS oncogene family)
- COPS7B (COP9 signalosome subunit 7B)
- DRD1 (dopamine receptor D1)
- ITGA2 (integrin subunit alpha 2)
- NRSN2 (neurensin 2)
- CD3E (CD3 epsilon subunit of T-cell receptor complex)
- CCDC33 (coiled-coil domain containing 33)
- IPO9 (importin 9)
- ARHGEF18 (Rho/Rac guanine nucleotide exchange factor 18)
- ASIC2 (acid sensing ion channel subunit 2)
- NAV2 (neuron navigator 2)
- CAV1 (caveolin 1)
- BNIP3 (BCL2 interacting protein 3)

Down-regulated or lower (28):
- AAK1 (AP2 associated kinase 1)
- ADGRB1 (adhesion G protein-coupled receptor B1)
- AMBN (ameloblastin)
- AMZ2 (archaelysin family metallopeptidase 2)
- APOOL (apolipoprotein O like)
- ASGR1 (asialoglycoprotein receptor 1)
- BAHD1 (bromo adjacent homology domain containing 1)
- CCND3 (cyclin D3)
- CD44 (CD44 molecule (IN blood group))
- CD58 (CD58 molecule)
- CDK13 (cyclin dependent kinase 13)
- CTRB2 (chymotrypsinogen B2)
- CXCR3 (C-X-C motif chemokine receptor 3)
- DCTN5 (dynactin subunit 5)
- DNASE1L1 (deoxyribonuclease 1 like 1)
- DNTTIP2 (deoxynucleotidyltransferase terminal interacting protein 2)
- ERLIN1 (ER lipid raft associated 1)
- FGFR2 (fibroblast growth factor receptor 2)
- FN1 (fibronectin 1)
- GAS2 (growth arrest specific 2)
- HELLS (helicase, lymphoid specific)
- MAMLD1 (mastermind like domain containing 1)
- MYO1F (myosin IF)
- RNMT (RNA guanine-7 methyltransferase)
- TMEM258 (transmembrane protein 258)
- TUBB6 (tubulin beta 6 class V)
- WASF3 (WASP family member 3)
- ZNF813 (zinc finger protein 813)
